CPC020 MCF7 24H-BRD-K35573744-10.0
Homo sapiens, Enrichr library LINCS L1000 Chem Pert

Set type: genes differentially expressed after treatment with a drug or compound
Resource: https://clue.io/

Up-regulated or higher (32):
AASS, ADRA1A, BCR, CAPRIN1, CEBPZ, CEP68, CLU, COPZ1, DTNA, EI24, ENSA, HAVCR1, IDH3A, IGF2BP2, IL16, ITFG2, JPT2, KBTBD2, MIA2, NPR1, P2RY2, PNP, PPFIBP2, PPIA, PRPF18,
PSMB5, PTK2B, SH3BP5, TALDO1, TANC2, ULK2, ZNF329

Down-regulated or lower (21):
- ADAMTS9 (ADAM metallopeptidase with thrombospondin type 1 motif 9)
- ALDH3B1 (aldehyde dehydrogenase 3 family member B1)
- APOC4 (apolipoprotein C4)
- ASGR2 (asialoglycoprotein receptor 2)
- ATXN7L1 (ataxin 7 like 1)
- BRCA2 (BRCA2 DNA repair associated)
- CASP10 (caspase 10)
- CDK16 (cyclin dependent kinase 16)
- CIZ1 (CDKN1A interacting zinc finger protein 1)
- CLTA (clathrin light chain A)
- CRISP3 (cysteine rich secretory protein 3)
- CRK (CRK proto-oncogene, adaptor protein)
- DUSP3 (dual specificity phosphatase 3)
- FAM184A (family with sequence similarity 184 member A)
- GABRA4 (gamma-aminobutyric acid type A receptor subunit alpha4)
- GNAI2 (G protein subunit alpha i2)
- GNPDA1 (glucosamine-6-phosphate deaminase 1)
- MYL9 (myosin light chain 9)
- OGDH (oxoglutarate dehydrogenase)
- RPL39L (ribosomal protein L39 like)
- ZNF91 (zinc finger protein 91)
